Screen: Cell-essential genes in HCC2998
Species: Homo sapiens
Database: BioGRID ORCS
Description: Genes with a Scaled Bayesian Factor (BF) greater than 0 were identified as fitness genes (hits) for this cell line in this CRISPR screen. The modified BAGEL analysis computed gene-level BFs by the sgRNAs by averaging them instead of summing them. A 5% FDR threshold was used.
Cells: HCC2998 (Colonic Cancer Cell Line)
Setup: Timecourse, 14 Days
Phenotype: cell proliferation
Library: Human CRISPR Library v.1.1 (CRISPRn, knockout, Cas9)
Format: Pool, negative selection
Genes scored: 17995
Analysis: BAGEL
Hit criterion: Score.1 (Bayes Factor) > 0.0
Study: Behan FM (2019), PMID 30971826

Hits (1249):
LRRC37A3, H2BC21, RPL5, THOC5, NEDD8, GTPBP4, POLR2A, RPAP1, MED6, MCL1, PSMC3, PRPF4, AQR, USP17L5, WEE1, TYMS, POLR3F, EIF4A3, RPSA, RPS15A, SNRPG, LCE1E, DEFB114, RPS14, ISCU,
H2BC3, IGBP1, POLD1, BIRC5, EIF3A, RPS28, NSF, RPL15, NCBP2, PHB2, GINS2, SMU1, VPS25, CIAO3, ANAPC1, SSU72, BANF1, RPL3, CSE1L, GMPS, RPL32, DYNLRB1, H2BC9, POLR1F, PPIL2,
HMGCS1, EEF2, RPS15, RPS20, PUF60, RPL7L1, PRPF38A, SPC25, ERH, RPS23, HSPA9, ORC6, KRAS, RAN, ATP2A2, EIF3F, PRPF19, RPL11, SNU13, PRELID1, XAB2, ANKLE2, SRP19, PPWD1, SNRPD3,
DYNC1I2, RANGAP1, RPS3, RBMX, VCP, DHFR, RPL30, DTYMK, LSM2, PSMB3, PSMD12, CFL1, ATP6V0C, YRDC, UBL5, THOC2, SRP54, SPC24, SNRPE, SNRPA1, SMC4, SF3B5, RPS18, RPL37A, RPL34,
RPL21, RPL18A, RPL17, RPA3, RGPD6, PSMA3, POLR2B, PCNA, NPIPA5, KIF23, H2BC7, GINS1, FAM86B1, COPB2, CDK1, CDC27, BCL2L2-PABPN1, AURKB, ABCE1, SNRPF, GTF2A2, SNRPD1, MAD2L1, BCL2L1, UBE2I,
RPS12, RPS29, UPF2, CRNKL1, UPF1, NXT1, STX18, NPLOC4, RPS11, RPL8, DHDDS, TICRR, UBA52, UFD1, POLR3B, SRSF2, HNRNPK, UBE2M, RRN3, ESPL1, POLR2F, POLR3A, RPS21, LONP1, CDC7,
RPS4X, CCNK, POLR2C, DHX9, TRAPPC3, SF3B6, MAT2A, DTL, CDT1, RPL13, EIF3B, RPL7A, IARS1, RPL23, NAMPT, PAFAH1B1, TPX2, PSMA1, VPS28, RRM1, NCBP1, EIF1AX, LRR1, TOP2A, MCM5,
PSMC5, RPS7, EIF4A1, POLR2H, PLK1, RAD51, SKP1, DDX56, CPSF3, RBX1, TMED10, NUP160, MCM3AP, RPS19, INCENP, RPS8, ATP6V0D1, TTC1, ESCO2, MCM7, MED11, LSM5, USP39, ECD, DHX15,
SNRNP25, EIF3D, LSM7, PSMA2, BUD31, LARS1, CDC45, H3C13, ERCC3, CKAP5, POLA2, SEM1, CDC20, POLR2K, PSMD2, RPL19, RACGAP1, WDHD1, XRCC6, PSMC6, PKMYT1, ACTL6A, PMF1, CHMP2A, YBX1,
RPS2, TRAPPC1, INTS7, RAB10, MCM2, GTF2E2, KNL1, NAPA, SPDL1, CHMP6, BRF2, ANAPC10, PSMD11, ATR, WDR33, RPA1, SARS1, SRSF3, ACTR6, ENY2, CENPM, SCAP, NUP93, LSM4, PSMA7,
ALYREF, TRAPPC8, MTBP, SLU7, WDR43, PNN, CCT6A, SART3, POLR2G, CDC16, RUVBL2, ATP6V1E1, SGO1, RPL31, CTCF, NSA2, RBBP5, GTF2B, SF1, DARS1, DDX47, SSX4, PSMB6, CCNC, CDC23,
DAD1, GYPE, PSMB4, POLD2, TUT1, SF3B4, SEC61A1, RBM14, EIF2B4, DHX37, CIAO2B, PRPF31, PHB1, COPG1, VARS1, ARIH1, WDR70, GINS4, MFAP1, ISY1, MIS12, PSMC1, RPS16, BCLAF1, NUTF2,
PSMC4, STX4, DBF4, EXOSC9, COPS8, TSC2, KANSL2, CUL3, NIFK, DDX18, RIC1, PRELID3B, TRNT1, PFAS, EIF2B3, INTS11, DONSON, SIN3A, HAUS3, SEC13, SRSF1, FARSB, CNOT3, ELL, RPLP0,
CCT8, SS18L2, GPKOW, PMF1-BGLAP, CHEK1, EIF2S3, U2AF1, KAT8, ATP6V1C1, RPL10A, CDC26, SF3A3, DUT, ATP6AP1, INTS2, PSMD6, EIF3M, RPS27A, RPL26, KARS1, DMAP1, RINT1, PPIA, SDAD1, RPL36,
RFC4, SDE2, SRRT, GSPT1, CDC37, SNRNP27, CLP1, SLC4A7, SEC61G, RPL27A, SNW1, RPL38, MED28, MTREX, GGPS1, AAMP, NRDE2, PRMT1, MED14, EFR3A, CDC123, RPL7, CLSPN, SYMPK, BUB3,
HMHB1, PSMB7, UTP15, EIF5, SNRPD2, TAF1, RPL35, DHX8, WDR1, CTPS1, RPS5, TPR, BRIX1, TARS1, PPIAL4G, GTF3C2, DDOST, THOC1, POLR3C, DDX39B, SMARCA5, PSMA6, PSMB1, SAP30BP, TOP1,
KIF11, VIRMA, VMP1, BRF1, NUP133, TSR2, SF3A1, SF3B3, THOC3, AFG3L2, TOMM22, PTPN23, COPE, COPB1, KPNB1, MED27, ORC1, CDC5L, XRN2, CPSF6, VPS37A, RFC5, TSG101, PRIM1, PRPF8,
RPS9, NUP85, RNF20, PCYT1A, RPL18, WDR12, NUF2, HAUS5, PDCD7, RB1CC1, CAPZB, PSMA5, EIF2S2, EFTUD2, NUDT21, PSMD14, OGT, NRF1, CCT3, POLR2L, SDHC, YARS1, RBM39, SNRPB, CARS1,
SAMM50, TTC27, MED4, RCC1, EIF3I, FARSA, TXNL4A, TSC1, PCBP1, MCM6, FBXO5, EXOSC3, PREB, NUP88, MYC, VDAC1, HAUS7, SNRNP35, RIOK1, RAC1, FDX2, STXBP3, MED20, TARDBP, XRN1,
HNRNPL, LIMS4, AP2M1, MED22, RPL4, RCL1, AURKA, TANGO6, RSL1D1, IMP3, PWP2, SNX13, MCM4, CTNNB1, DBR1, PSMD4, CFAP298, SUPT16H, SACM1L, PSMA4, RAD21, CRCP, RPL12, RBM17, ZCCHC9,
GUK1, KRTAP4-11, INTS9, YJU2, TMEM258, TRAPPC11, UQCRFS1, SF3A2, TONSL, ATP6V0B, ATG9A, NUP155, POTEM, RHEB, PLK4, RPL23A, NOP16, MRPL27, SCFD1, MFN2, IREB2, POLR3E, RUVBL1, EIF3G, HCFC1,
LYRM4, RRM2, EIF2B5, TOP3A, RPL22, PPP1CB, AHCTF1, KRTAP9-4, POLR2E, RPS13, ISCA1, DYNC1H1, YIPF5, H2BC11, MMGT1, TOPBP1, RPL6, PRAMEF5, ATP6V1G1, ATP6V1B2, CENPN, EXOSC4, UBTF, STAM, POLD3,
LTO1, YKT6, ANAPC2, MT1E, PABPC1, RPLP1, PTTG1, ATP6AP2, MAK16, MASTL, H2AC14, EIF2S1, TBL3, DHX16, WDR46, GGTLC2, INTS8, POLR2D, SMG1, DENR, KIN, NDUFAB1, RNMT, CTDP1, SLC9B1,
WDR25, RFC3, HSPE1, RBM25, PNO1, CPSF2, NFS1, CDC73, TAF6, SNAPC3, GTF2E1, TUBA1B, ALDOA, PABPN1, CALM2, TRMT11, ARL2, KRTAP5-10, ATP5PB, GOSR2, PCID2, SMC2, BCAS2, ARCN1, COPS5,
SAE1, PPP1R10, RAD17, CENPE, NARS1, EIF4E, RNPS1, SUGP1, WARS1, VMA22, TUBGCP4, NOP58, GTF2F2, PSMB2, NSL1, CENPK, ZNF763, SMC3, TIMM13, MED17, METTL14, HGS, RPS6, RPL14, ZBTB35,
NEDD1, METTL16, NUP214, LCE2A, HINFP, TBC1D3F, ETFRF1, TUBA1C, NDUFS5, SYVN1, CLTC, SFPQ, DDX54, ZNF335, ADSS2, ATP5F1A, TRAPPC5, SAP18, EIF1, AP2S1, SNAPC1, WFDC9, SUPT6H, ABCB7, DDX10,
HEATR1, CHERP, RSL24D1, MT1H, ERCC6-PGBD3, PHAX, UBB, EXOC3, RPL13A, EXOSC1, SNRNP200, TAX1BP1, U2AF2, SLC7A5, RPLP2, TFRC, IQCB1, PLRG1, MPHOSPH10, TUBGCP3, PLA2G10, MED31, SRCAP, MED30, MRPS10,
SNAP23, TPT1, PLGLB2, IFNA21, YAE1, IER3IP1, SRP9, CCAR1, VCX, RAD51C, TRAPPC2, EXOSC2, ZNF730, QARS1, KRTAP9-2, PPP1R12A, SLC20A1, WDR75, HAUS1, HMGCR, TOMM20, URB2, BMPR1A, ZNF705D, RPS24,
HNRNPC, EWSR1, AARS1, INO80, DDX3X, NOP2, HJURP, GBF1, PAM16, ZNF207, KRTAP4-2, SNAPC2, GLUL, NOP56, PRDX3, MDN1, CHAF1B, LIMS3, LTV1, RGPD2, PRAMEF6, SNRNP70, NUDC, EIF3CL, KRTAP5-6,
MMS22L, PGAM4, AFG2A, SPCS3, MAGOH, DHFR2, WDR5, H2AC16, EXOSC7, TOMM40, SKIC8, COPZ1, NPAT, MARS1, EXOSC6, ETF1, ADSL, RBBP4, H2BC6, GMPPB, TNPO3, CSTF3, RNPC3, GNL2, RBMXL1,
CDK11A, H2AC15, H2BC13, TTK, PPAN, EIF5B, RGP1, DDX41, POLE2, PRPF38B, NGDN, GPN2, UBAP1, PDCD11, PSMB5, HSPA8, FNTA, ZNG1A, GPN1, PTPN11, CLNS1A, URI1, UTP20, RFC2, DNMT1,
EIF4H, COPA, DEXI, PSMD3, COX7B, FAM204A, CCDC152, SMG6, POLA1, SF3B2, SYS1, UBE2L3, HAUS6, FTSJ3, SLC25A5, PSMD7, ZNF519, GRPEL1, ZWINT, CACTIN, RBBP8, FLVCR1, MED21, SUPT5H, ZNF141,
NUP205, MRPL41, SRP68, NDUFA5, NCAPH, GTF2A1, TTC7A, SCD, USPL1, NUS1, DDB1, RAE1, WDR3, PNPT1, SSRP1, FBXW11, PCDHA8, EEF1G, EEF1A1, INTS4, PIGC, CHAF1A, TRRAP, UBA2, TCERG1,
SOD1, RBMX2, TAF2, ANAPC5, RPP14, SUCNR1, PSMD1, QRSL1, AHCYL1, NUP62, WDR83, NIP7, ALG2, CD46, TGS1, PRAMEF22, MCMDC2, SART1, DIS3, AKR1B15, SDHD, EIF2B2, PES1, ARPP19, NDUFS8,
RAMAC, USP8, RNGTT, NCAPG, CCNB1, MMS19, DGCR8, CENPW, RTF1, UTP4, BRD2, CDK7, ANAPC4, SLC25A3, PSMD13, PGD, NOL7, PRPF40A, NAA20, COX17, FURIN, POLR2I, WDR7, UBA1, HNRNPU,
TMTC3, SDHB, XRCC5, AKIRIN2, RIOK2, RPN2, NCAPH2, NRBP1, POP5, SKA1, CENPA, PCBP2, RPL27, NFYB, COPS2, RBM22, DSN1, PSMC2, NUBP1, CDX2, EXOC5, EIF3E, NAA50, PPIL4, ATP6V1H,
NDUFB7, DROSHA, PRC1, CTDSPL2, WBP11, GTF2H1, ZNF98, DHX38, DNAJA3, POLE, C1D, EXOC1, TUBB, NOL10, CRKL, ATP5PD, NFU1, ATP6V1F, XPO1, ZBTB17, TAF7, SLC31A1, FAM25A, ATP6V1D, TMEM242,
HTATSF1, RPF2, DAP3, SBNO1, ZMAT5, CTR9, DDX27, CCT5, MCM3, CDCA8, NMD3, BDP1, TACC3, 729574, BUB1B, SRSF11, TCOF1, TOMM7, SLC25A28, CENPC, MCRS1, TIPIN, DEFB129, FSAF1, CCT7,
ESS2, MRPL36, ICE1, NT5C3A, ZC3H8, LIN9, POLR3K, THAP5, NDUFS1, COX6C, GAK, ODF2L, JTB, ISCA2, TRPM7, FAM32A, H2BC4, POLR1C, UTP11, KANSL3, RPF1, OSBPL9, ATP5F1B, PPP2R2A, IMPDH2,
HDAC3, H3C14, RPL35A, ACTR2, KEAP1, TIMELESS, PRPF18, TRIM49D1, EPRS1, CYCS, RAB6A, RHOQ, NDUFB8, MRPL34, NRBF2, MRPL50, GFM1, RPP30, SMC6, PRPF6, MAX, NMT1, RAB1A, DIMT1, TAF1B,
TSLIG1, PPP1R11, NAT10, H2BC15, CNOT1, NHP2, KIF18A, SPICE1, H2BC5, MRPL47, NVL, EXOSC5, RRP1, GARS1, GPN3, DMXL1, UTP23, CENATAC, PCBD1, RAB28, TTI1, NUP107, MRGBP, ARMC7, MRPL28,
E4F1, MCM10, FIP1L1, PPP1R2, GTF2IRD2B, UMPS, SPOUT1, CENPI, ABCF1, THOC6, RCHY1, SPDYE1, WAPL, H2BC8, CCDC172, SARNP, HMGA1, MIS18BP1, RARS1, ANAPC11, SENP6, SPMIP10, GML, DNAJC9, CCNA2,
TWF1, UBR4, HUS1, RABL2A, UQCR10, MRPS33, PPP3R1, ADGRG4, CEP55, BOLA3, LENG1, OLA1, COPS4, TCEAL7, CHMP5, CHKA, NUDT4, SMG5, DDX20, TUBGCP2, TAF13, UBA3, FCF1, EXOSC8, FAR2,
ZCRB1, H2AC17, KRT8, LEO1, PTPN20, MRPS18A, DDX11, MIX23, LSM3, DEFB103B, LIMS1, RAB7A, MED19, RPS25, SNAPC4, KANSL1, PSMG3, TXNL4B, CIAPIN1, ACTR10, MZT1, BUD23, IFITM3, U2SURP, DDX24,
MBTPS1, POP4, MMAA, ZRSR2, WDR82, YAP1, BUB1, DDX46, ATP5MG, RUMY4, PPIE, GART, GTF3C3, NOB1, ZMAT2, ADH5, MYBBP1A, SLC35A2, WNK1, ZC3H18, SYT2, NDUFA8, ATP5F1D, YEATS4, CD86,
RRP15, GCSH, MEPCE, THOC7, RRP7A, MDM2, SLC35B1, NDUFA6, RCN1, WDR36, NDUFB4, MRPS22, MTA3, NDUFB3, NOL12, GTF3C4, TVP23C, GINS3, BMS1, VTI1B, NDC80, SMC1A, LUC7L3, SLC25A38, CCT2,
ZNF830, AP4S1, NOL6, RPA2, MSH4, PYURF, SUDS3, SRBD1, PMPCA, PDPK1, SRSF10, NUP42, LCE2D, RRP12, NAA38, PFDN6, TMEM167A, RAP1B, MRPS25, ERCC2, ARPC3, TBCA, MKI67, LETM1, EDF1,
UQCRC1, UTP6, NUCLEOLIN, IMMT, SUPT4H1, SCG3, MED7, PPP1CA, PIGY, ATP5MF, ASH2L, C4orf51, MED18, AK9, COPS6, MRPS2, DDX42, PISD, PDSS1, UGT1A6, NDUFS2, TRAPPC4, ALG6, HEPN1, RBBP6,
AATF, H2AC18, RBM10, INTS1, PFN1, PMPCB, LIN52, OPA1, VDAC2, MRPL4, BET1, KCMF1, NDUFB1, NLE1, PRPF3, H3-4, PELP1, SLC7A1, RNF145, EIF3J, TFB2M, ZNF486, FOXA3, TTC19, ZNF407,
AMD1, TAF10, ORC5, PPP6R3, KAT5, SNF8, POLR1H, MAPK1, SERPINI2, BTBD3, EXOC2, SAP130, NAT2, POLR1B, ANGPTL3, UQCRH, CSNK1A1, DSTN, TFIP11, TAS2R46, UGT2A2, NDUFA9, CSNK2A3, AP1S2
